# AHR KO MOUSE GSE10082 CREEDSID GENE 1465

Organism: Mus musculus
Source: Enrichr library TF Perturbations Followed by Expression
Set type: genes differentially expressed after knockdown, knockout, mutation or overexpression of the named gene
Resource: http://www.ncbi.nlm.nih.gov/geo/

Up-regulated or higher (271):
Aass, Abcc3, Abcd2, Abcg5, Abhd2, Acot4, Acox1, Acsl4, Acyp2, Adora1, Ago2, Agxt, Alas1, Aldh1b1, Aldh1l1, Antxr2, Aprt, Por, Arl3, Arrdc4, As3mt, Asl, Asns, Ass1, Atad3a,
Tat, Atp4a, Atp6v0d2, Avpi1, Bag3, Bche, Bhlhe40, Bin3, Bmper, Brd2, Btg2, Camk2n2, Cbr1, Ccn2, Ccnd1, Ccnt1, Cd99, Cdc42ep5, Chka, Clec7a, Coq8b, Crim1, Cth, Ctsl, Cyb561,
Cygb, Cyp17a1, Cyp26a1, Cyp7a1, Dancr, Dbp, Dbt, Ddit3, Ddit4, Ddx6, Degs1, Dhcr24, Dhdh, Dhtkd1, Dleu2, Dnajb1, Dnajb14, Dusp6, Eef1e1, Egln3, Esm1, Esr1, Etnk2, Etnppl, Fads2,
Fam47e, Fgl1, Fhit, Filip1l, Flnb, Flvcr2, Fst, Fuom, Gar1, Gdf15, Ggact, Gls2, Gnat1, Gnl3, Gnpda1, Golt1a, Got1, Gpat3, Gpt2, Grn, Gsta1, Gsta2, Gsta4, Gstk1, Gstm3,
Gsto1, Gstt2, GVINP1, H2ax, Hal, Hexa, Hexb, Hgd, Hip1r, Hmox1, Hspb8, Hsph1, Hunk, Hyal1, Ifit1, Ift20, Ift74, Igfbp1, Igfbp3, Il17rb, Ildr2, Impact, Irs2, Itgb1bp1, Itih2,
Ivd, Jazf1, Jun, Kctd15, Lcn2, Leng1, Lepr, Lhpp, Lifr, Lipg, Lmo4, Lonrf1, Lpl, Lratd2, Lyve1, Lzts3, Mad2l1bp, Mafb, Mat1a, Mbl2, Mbtps2, Mfsd2a, Mir17hg, Mknk2, Mmachc,
Mmd2, Mpeg1, MT2A, Mvd, Nabp1, Naga, Nampt, Ncor2, Nipal1, Nnmt, Noct, Nolc1, Nop2, Nop56, Nop58, Nqo1, Nrep, Nt5dc3, Nufip1, Oat, Onecut1, Onecut2, Orm2, Pck1, Pde4b,
Pdk4, Pigp, Pir, Pla2g12a, Plk3, Polr2h, Polr2k, Postn, Ppa1, Ppl, Ppm1k, Pprc1, Prlr, Prom1, Pus7, Rab30, Rasgef1b, Rbm3, Rbp1, Rdh13, Renbp, Rnaseh2b, Rnf145, Robo1, Rpap3,
Rpp40, Rrp12, Rrs1, Saa1, Saa2, Sat1, Sds, Sbk1, Cd36, Sdc1, Sdc4, Sdsl, Serpina6, Aig1, Sgk1, Sik1, Slc10a2, Slc16a5, Slc16a7, Slc17a1, Slc25a15, Slc25a22, Slc25a25, Slc25a51, Slc2a1,
Slc3a1, Slc40a1, Slc5a6, Slc67a1, Slc7a2, Smug1, Snhg6, Snord47, Sntg2, Socs2, Sptssa, Sqle, Srrm2, Sulf2, Sult1a1, Susd1, Tafa2, Tff3, Tgm1, Tgm2, Timm10, Tk1, Tm6sf2, Tmem176a, Tmem176b,
Tmem25, Tmtc2, Traf3ip2, Trib3, Trim39, Tspan4, Tspyl4, Tsr1, Tuba8, Twf1, Txn2, Upp2, Uroc1, Usp6nl, Uspl1, Wdr43, Whamm, Wsb1, Zap70, Zc3h8, Zfp36l1

Down-regulated or lower (223):
Fgd6, Spp1, Fbxo21, Dnph1, Cyp1a2, Plaat3, Mylk, Ehbp1, Adi1, Smo, Ptgr1, Inhbe, Vcl, Fbxl20, Mxra8, Angptl4, Ppm1m, Fgfr3, Colec12, Serinc2, Rhpn2, Nucb2, Pdilt, Acy3, C6,
Sucnr1, Kdm2b, Ido2, Aqp1, Slc22a7, Lims2, Slc34a2, Rarres1, Spns2, Tmie, Avpr1a, Cnmd, Sco2, Cln8, Serpina12, Cfap20, Lgr5, Abcg2, Clpx, Dio1, Tsc22d1, Hspb6, Olfml1, Dhrs1, Oasl2,
Foxq1, Derl3, Bcl6, Zkscan3, Gucd1, Setdb2, Ddah1, Sorbs1, Blvrb, Me1, Mn1, Rnf125, Pnpla7, Fam107b, Glo1, Glul, Lipc, F2r, Rad1, Inhbc, Cyb5b, Nr0b2, Ift70b, Sdr9c7, Ccnf,
Rrm2, Arhgef3, Zbtb16, Map3k5, Mttp, Pklr, Slc17a3, Mmp15, Ank1, Tbc1d2b, Lrfn3, Col27a1, Slc30a10, Gadd45g, Cd163, Irf6, Slc25a47, Cadm4, Plekhf1, Khk, Ralgapa2, Hdac5, Pfn2, Hsd17b2, Unc119,
Pdk1, Sowahb, Proca1, Dct, Lhx6, Gatm, Alox5ap, Slc39a4, Ulk1, Spata2l, Insig2, GULOP, Rgs16, Nr1i3, Retsat, Gbe1, Tppp, Mme, Foxa1, Cyp26b1, Vmp1, Fermt2, Dyrk2, Atoh8, Smagp,
Hycc2, Ero1b, Gck, Slc45a3, Abhd6, Plscr2, Slc2a2, Pex11a, Shld2, Susd4, Met, Hhex, Dclk3, Niban2, Atp11c, Cited2, Tent5a, NR1I4, Mief2, Elovl3, Cdc42ep4, Zfand4, Nat8, Aqp8, Mad2l2,
Rps6ka1, Rmdn2, Hao1, Abcb11, Fitm1, Ocln, Tlcd2, Alg6, Cyp7b1, Ufl1, Tnfaip8l1, Kcnk5, Nxpe2, Pdgfc, Scnn1a, Rnf152, Cpeb2, Rassf5, Slc46a3, Klhl2, Cnp, Plekhb1, Kifc2, Hopx, Pde9a,
Alg10, Nxt2, Npr2, Ggcx, Paqr7, Carmil1, Adh4, Pkhd1, Leap2, Pdzk1, Nox4, Gclc, Phlda1, Tkfc, Dapk2, Hdhd3, Kpna4, Slc35a3, Irf2, Folr2, Fgf1, Inhba, Kifc3, Pnp, Nr3c2,
Smurf1, Slc22a1, Fabp5, Tacc2, Ces4a, Olig1, Ppp1r3b, Entpd8, Capn2, Adcy9, Gse1, Pygl, Stat5b, Mast3, Slc16a2, Cela1, Npas2, Gpd2, Arrdc3, Bach2, Steap4, Dhrs3, Fnip2

Study: GSE10082
